Selinexor _NCI-H1792
Homo sapiens, Harmonizome dataset Tahoe Therapeutics Tahoe 100M Perturbation Atlas

Selinexor perturbation in NCI-H1792 cell line (Tahoe Therapeutics)

Set type: drug perturbation
Association: gene-drug perturbation associations by differential expression of gene following drug perturbation
Measurement: gene expression by RNA-seq

Increased expression (100):
- PCLO (piccolo presynaptic cytomatrix protein)
- XPO1 (exportin 1)
- ANKRD28 (ankyrin repeat domain 28)
- ITPR1 (inositol 1,4,5-trisphosphate receptor type 1)
- IGFBP3 (insulin like growth factor binding protein 3)
- ABL2 (ABL proto-oncogene 2, non-receptor tyrosine kinase)
- RNF150 (ring finger protein 150)
- STK32A (serine/threonine kinase 32A)
- NFATC2 (nuclear factor of activated T cells 2)
- ANKRD36 (ankyrin repeat domain 36)
- ANK2 (ankyrin 2)
- UST (uronyl 2-sulfotransferase)
- ARHGAP10 (Rho GTPase activating protein 10)
- AOPEP (aminopeptidase O (putative))
- SOD2 (superoxide dismutase 2)
- GPR39 (G protein-coupled receptor 39)
- ATF7 (activating transcription factor 7)
- THBS1 (thrombospondin 1)
- EFEMP1 (EGF-like fibulin extracellular matrix protein 1)
- SLC5A3 (solute carrier family 5 member 3)
- ZBTB1 (zinc finger and BTB domain containing 1)
- MAML3 (mastermind like transcriptional coactivator 3)
- RHCG (Rh family C glycoprotein)
- SLIT2 (slit guidance ligand 2)
- TAF4B (TATA-box binding protein associated factor 4b)
- GNG2 (G protein subunit gamma 2)
- ZNF185 (zinc finger protein 185 with LIM domain)
- P4HA1 (prolyl 4-hydroxylase subunit alpha 1)
- SNX9 (sorting nexin 9)
- FOSB (FosB proto-oncogene, AP-1 transcription factor subunit)
- KIRREL1 (kirre like nephrin family adhesion molecule 1)
- SAMD4A (sterile alpha motif domain containing 4A)
- OXSR1 (oxidative stress responsive kinase 1)
- FBXL2 (F-box and leucine rich repeat protein 2)
- HDAC9 (histone deacetylase 9)
- SHB (SH2 domain containing adaptor protein B)
- UBE3D (ubiquitin protein ligase E3D)
- HSPA4L (heat shock protein family A (Hsp70) member 4 like)
- GABRE (gamma-aminobutyric acid type A receptor subunit epsilon)
- CDK14 (cyclin dependent kinase 14)
- KCNQ5 (potassium voltage-gated channel subfamily Q member 5)
- GALK2 (galactokinase 2)
- FOXP2 (forkhead box P2)
- CDK12 (cyclin dependent kinase 12)
- NUBPL (NUBP iron-sulfur cluster assembly factor, mitochondrial)
- NEDD4 (NEDD4 E3 ubiquitin protein ligase)
- RNF217 (ring finger protein 217)
- CCNG2 (cyclin G2)
- ICA1 (islet cell autoantigen 1)
- REEP3 (receptor accessory protein 3)
- FOS (Fos proto-oncogene, AP-1 transcription factor subunit)
- TNFAIP3 (TNF alpha induced protein 3)
- GPR176 (G protein-coupled receptor 176)
- SLC7A2 (solute carrier family 7 member 2)
- DHFR (dihydrofolate reductase)
- WASHC4 (WASH complex subunit 4)
- PRKAG2 (protein kinase AMP-activated non-catalytic subunit gamma 2)
- MIPOL1 (mirror-image polydactyly 1)
- KIAA0586 (KIAA0586)
- RSU1 (Ras suppressor protein 1)
- CEP83 (centrosomal protein 83)
- DMXL1 (Dmx like 1)
- CEMIP (cell migration inducing hyaluronidase 1)
- RNF169 (ring finger protein 169)
- STARD9 (StAR related lipid transfer domain containing 9)
- DIP2C (DIP2 acetate--CoA ligase C (putative))
- EIF4B (eukaryotic translation initiation factor 4B)
- LRRC8C (leucine rich repeat containing 8 VRAC subunit C)
- FRMD3 (FERM domain containing 3)
- CHCHD3 (coiled-coil-helix-coiled-coil-helix domain containing 3)
- SYT1 (synaptotagmin 1)
- ITGB8 (integrin subunit beta 8)
- CPLANE1 (ciliogenesis and planar polarity effector complex subunit 1)
- FGD4 (FYVE, RhoGEF and PH domain containing 4)
- ZNF146 (zinc finger protein 146)
- TNFAIP6 (TNF alpha induced protein 6)
- RBPMS (RNA binding protein, mRNA processing factor)
- EEF1A1 (eukaryotic translation elongation factor 1 alpha 1)
- ZBTB41 (zinc finger and BTB domain containing 41)
- CNIH3 (cornichon family AMPA receptor auxiliary protein 3)
- TNS1 (tensin 1)
- PTEN (phosphatase and tensin homolog)
- SYNE2 (spectrin repeat containing nuclear envelope protein 2)
- SGIP1 (SH3GL interacting endocytic adaptor 1)
- KIF13A (kinesin family member 13A)
- ALPK1 (alpha kinase 1)
- IARS1 (isoleucyl-tRNA synthetase 1)
- PRPF18 (pre-mRNA processing factor 18)
- LPAR1 (lysophosphatidic acid receptor 1)
- ANXA1 (annexin A1)
- ANTXR1 (ANTXR cell adhesion molecule 1)
- NGFR (nerve growth factor receptor)
- TGOLN2 (trans-golgi network protein 2)
- RBM47 (RNA binding motif protein 47)
- TNFRSF21 (TNF receptor superfamily member 21)
- PPIP5K2 (diphosphoinositol pentakisphosphate kinase 2)
- POU6F2 (POU class 6 homeobox 2)
- DGLUCY (D-glutamate cyclase)
- FNIP1 (folliculin interacting protein 1)
- DHX40 (DEAH-box helicase 40)

Decreased expression (100):
GAPDH TMSB10 SDK1 FTL PDE4D VIM FNDC3B AKAP12 PITPNC1 MAP4K4 HSP90B1 CD44 GPC6 SERPINE1 USP34 GOLGA4 NAMPT PSD3 TFPI RPLP1 PTMA RPS6 EFNA5 CXCL8 TFPI2
GLCCI1 RPS19 NRP1 RPS12 HSPA5 OSMR MT2A ARHGAP5 PRRC2C AGAP1 DPYD COXFA4L3 STC1 NAP1L1 PCBP2 KMT2C PTPN12 SIPA1L1 TPT1 NRG1 RPS8 RICTOR RPL37A FN1 HIF1A
MARCKS GPRC5A NDRG1 ITGA2 RPL23 B2M RAP1B TAS2R14 RPS21 RAB1A KDM2A NPC1 CAMK1D EIF1 TOP1 IER3 RPLP2 NCOA7 LRRFIP1 RPL35A RPL11 PDLIM5 KTN1 RPL32 DLG1
HSP90AB1 RPL37 ZEB2 ANKRD12 PABPC1 ASPH SIK3 FAM20C CD55 RAB27B GNAS ITGB1 NFAT5 PTGS2 HMGA1 PRELID2 SPAG9 EDIL3 RPS24 VCL RPL31 RPL36 RPLP0 CDH13 AKAP13
